Organism: Homo sapiens
Source: Enrichr library L1000 Kinase and GPCR Perturbations
Set type: genes differentially expressed after knockdown, knockout, mutation or overexpression of the named gene
Resource: https://clue.io/

Up-regulated or higher (300):
ABHD18, TNFRSF11A, ZNF41, ERAP1, GPR162, EXOSC1, RPGRIP1L, HOXA2, RREB1, ACAA1, NGB, RBKS, SYT12, TAS2R3, FETUB, DHRS7, KRT38, ACADS, HSF2, CSN2, CISD1, C19orf73, LUC7L, EMX1, BOK,
CABP2, GRM6, RFXANK, KCNA4, IDH2, TAAR2, NFIL3, GRIN2B, GCM1, HLA-DRB6, UNC13A, WNT2B, NECAB2, SLC27A3, CDH8, CTBP2, QPCTL, EBNA1BP2, EMC8, RASAL2, DPY19L1P1, NOTCH1, PRKG1, ALX3, MYH14,
ZNF571, ZPR1P1, PPP2CB, TRIM3, PLAAT2, SPP1, DRD2, SAMD14, BCO1, ARHGEF1, RAD52, CSF2RA, HRH3, ANKS1B, EDA, PGS1, DRD5, KRT32, C14orf93, INHBC, PCID2, PDIA2, EXD3, DIAPH2, MED25,
RBP4, STN1, LAP3, TONSL, KRTAP5-8, HRH4, SOS1, OR6A2, MTM1, HTR7, BPNT1, DRC3, LOC100505960, OR2B6, ADGRE5, TAS2R14, AP4E1, FGF18, ARFGAP1, GRIN2A, MED12, SEMA7A, MYH7, ADRA2C, TMEM132A,
CCKAR, PHF3, SYCP1, CELF3, FLJ11710, CATR1, FBXW11, MRPS10, RAD51D, SCTR, ADAM15, FHIP2B, NEUROG3, CBX8, TAS2R7, RIOK3, PPP1R3A, SIRT7, NOP56, SULT1E1, PIWIL1, ELAVL3, SCO2, MCAT, THRB,
LINC01587, NDUFAF5, TAS2R13, PRO2012, GLRA3, MADCAM1, IQSEC2, KCNK15, NEURL1, TMEM8B, RAB13, ACKR5, TBX6, HTR1A, CNTN5, GPR17, SLC50A1, CEP43, NOP14-AS1, RPE, SHB, ARHGEF15, BLZF1, PDE6H, LMTK1,
DDIT3, CABYR, LINC00837, KIF25, VAV3, HCG4B, RARS2, KAZN, AVPR2, VRTN, HSD17B1, CEACAM1, FLJ11292, MAML1, CDH9, RAB11FIP3, PAPPA2, SP4, IRF9, FGD2, SERPINB2, CRHR1, SYMPK, GUCA1A, SLC6A7,
TIMM50, HPS5, LOC257152, PPME1, GRM2, CDC73, PCDHA9, POLH, CXCR1, EIF3M, UTY, DNAJC17, ROBO4, DNASE1L3, GDNF, CSF3R, PRAMEF10, CD207, ANKRD26, KLHL27, NAA35, NMBR, ZC3H7B, SDK2, MLNR,
PODNL1, NRG2, DDIT4, GLP1R, APBA3, IGSF9B, GALR2, G6PC2, KRTAP1-3, GTPBP2, ERN2, PRKCG, NAB2, CEP41, UGGT2, IL18BP, NPM1, TCF20, DPYSL4, INE1, RBMS2, RGS4, SCRN3, CDK8, CADM1,
KCNJ2, IFNA14, ARHGEF38, SCAI, TRD, TNXB, FBXL15, SYT5, DENND1A, SHCBP1L, ODR4, RBM17, CRX, CHRM4, IFNA7, MAPK4, HAB1, P2RX2, RESF1, INPP5K, ONECUT1, PRDM9, IGF1R, XRCC3, ZMYM6,
ADGRG1, ATP6V0A2, ZNF355P, SIRT3, HCN4, ZFP36, H4C13, CACNA2D1, VPS53, GMEB2, WDR62, TAF7L, PTGER1, AOC4P, ARIH1, THAP4, IFNA5, DTX2, NPFFR1, ATG10, CFD, TRGV5, SPOCK2, OR2F2, GRIP2,
NOD2, CYSLTR1, PHF21A, RPS6KA6, CEP162, DNAJC3, FLRT1, DDN, PPP5C, ELL, FFAR3, RAX, LIMK2, SLC35A2, PPA1, DNALI1, CHRNG, TUB, SYCE1L, SUGP1, NHERF4, SHPK, CHRNA10, ZNF710, ZFP69B

Down-regulated or lower (300):
CTNNAL1, DSCC1, NBR1, TMEM50A, TICAM1, MATN3, CHPF, CEBPZ, ARPIN, PPP1R8, TASOR, CEBPE, RPL7A, PSME1, NEUROG2, RNF2, WDR83OS, KRT35, ENTPD5, CCZ1, RUNX2, KPNA4, EFCAB14, IFT22, PURA,
NDUFA9, CNTNAP1, PHLPP2, NF1, CNOT3, PPP2R5E, PTTG3P, POGZ, AMFR, RGS11, FSHR, TMPO, SORBS3, LRRC40, RPSA, ABHD6, ASIC3, PSMC1, CCDC70, ZNF586, PRDX6, RPL32, LBR, ZSWIM1, FOSL1,
ITGB8, WNT6, C2CD5, DHX32, RPL27, COMMD9, ADCK2, NDUFV1, ADAMTS6, RAD51, SLC25A17, CDC25C, KDELR2, MFAP3, SLC26A10P, MUSK, ULK4, CLSTN1, BATF3, RPS10, CHD1, CCT2, EEF1G, TRIAP1, PGP,
GREB1L, SEMA5A, GRIA3, TMEM183A, PCDHGA11, SAC3D1, TSLIG3A, JPH3, CRYGB, GSTT4, NUP85, EPPIN, B3GALT5, RPS3, QKI, FMO4, PPP2CA, SHANK2, TTTY15, AP1G1, KIF5C, SCN1A, KRT37, PSMB8, PDE4DIP,
CBL, CMTM6, TBR1, EXOC6B, PAXBP1, PIN1, CRACDL, PIGC, SIPA1, ZNF304, PAX1, ITGB5, PTP4A2, PSD4, CEP250, HTR7P1, BIRC5, CYP2U1, POLG, KLHL29, BAMBI, FGF17, DNTTIP2, NCOR1, TWF2,
TYMS, CCNF, RCE1, PXN, RTF1, LMNB2, MAP4K5, VHL, ZNF813, HROB, ICMT, COPS4, APPBP2, DNMT1, HGFAC, DPH2, SKIC8, SLC35F6, PLA2G3, CLPB, PNMA3, CYP3A43, NRG1, SLC9D1, NAA80,
PGAM2, MTHFD1, RPS15A, MTA2, PPP1R2C, CYP4A11, CD36, SPG21, DISC1, POLD1, HDGFL3, AP1S2, CENPA, CYP4F2, CDYL, DICER1, CBX5, ADGRA3, ZZEF1, PGPEP1, SENP5, STAMBPL1, TET3, SOX1, NUP88,
ADAP1, SPX, KIR2DS1, PARL, PWP1, PPP6R1, POP5, CLIC4, SLC5A7, CPNE3, FBXL5, AUNIP, ARHGEF26, DNM1, DRP2, MAPK9, TIMCC, COG4, ARMC8, RPS27, MAP3K9, GPR50, S100A13, MC1R, FSD1,
MACROD1, IPO9, PSMD11, EIF1AX, KIR2DS2, NPAS3, ELK1, CCL16, TADA2A, TIMM13, RRP1B, GIT2, TRAK2, CDC23, GEMIN2, STAG2, ZNF35, CENPC, COL18A1, WNT16, POLD3, SEMA6D, UBE2A, ADORA1, SLC35F2,
GRIK4, CCL7, PBOV1, SPDL1, UBASH3A, RB1, SMIM8, CHRNA4, PSG3, KIF14, DUSP3, ILK, SMG7-AS1, TMEM109, PFKFB2, THY1, AGK, RPL21, DDX39A, GSN-AS1, HNRNPDL, LOC100505870, FAM66D, PMS2P3, RDH8,
RUNX1, EFNA2, PSMD2, CLASP2, RBMY2FP, DGCR11, BFSP2, RCAN2, ERBB2, F12, ADAM7, CD300C, TACC1, TXK, MAGEL2, ABLIM1, PGAP6, ITSN2, LRRC75B, NNT, SEPTIN8, MAX, ERH, CLUL1, PLK4,
BZW1, PPP4R3B, SFMBT1, GPX4, GET1, SLC37A1, TENM4, NUP54, LRRC8E, TGFB1I1, TTC33, PFKFB1, BBS10, EEF1AKMT2, REPIN1, CFP, HCRT, TUBGCP4, HES2, DNAJC16, ADRB1, VASH2, NASP, TPR, ALG8

Gene set: NR0B1 knockdown 96h MCF7
